# CRCGN014_HEPG2_3H:H14

Organism: Homo sapiens
Source: Harmonizome dataset Carcinogenome Chemical Perturbation Carcinogenicity Signatures
Set type: small molecule perturbation
Association: gene-small molecule perturbation associations by differential expression of gene following small molecule perturbation
Measurement: gene expression by L1000 assay

piperonyl-butoxide 40.0 um perturbation at 3 h in HEPG2 (Carcinogenome)

Increased expression (30):
MLLT11 ABCC5 CYCS DDIT4 ANO1 PPARG CCP110 MNAT1 UBQLN2 STK10 FPGS CCNA1 EPHB2 P4HTM TEX10 CBR3 NPDC1 NUDT9 INTS3 ARMCX3 NOL3 TRIB3 HYOU1 FZD1 CCDC85B
TESK1 DDX10 LCN2 FSD1 TCFL5

Decreased expression (25):
FASTKD5 SLC35F2 ZDHHC6 ANKRD10 CDC25B LAP3 VAT1 PCNA ST6GALNAC2 CNDP2 IARS2 CCNB2 SUPV3L1 TLR4 DERA FGFR4 AZGP1 TLCD3A CSK ZNF586 FBXL12 TXNDC9 HEATR1 ICAM3 SOX9
